Genes Down-Regulated In NES-Q13 Vs NLS-Q13 Changed Genes In PC12 Cells GSE26933
Homo sapiens, Enrichr library HDSigDB Human 2021

Study: GSE26933
Set type: gene signatures collected for Huntington's disease research
Resource: https://www.hdinhd.org/

Genes (85):
SCN2A H2AC8 NXPH4 STK32C SEZ6L SPC25 LOXL2 DHFR NOL4L TBX3 GPR50 SPOCK1 ACAP3 SEZ6 NSG2 CACNG2 DBH MAB21L1 GZMB TH SYT1 PRDX6 TPPP3 RNF17 NRXN1
S100A4 SHROOM3 FANCA DHFR2 UBASH3B MAPK8IP3 PAQR3 KLHL29 ABO GPR22 SHISAL1 SV2C F13A1 RBMS3 UPP1 A4GALT RUFY3 GTPBP1 DPF3 C1QL1 L1CAM AKAP12 LGALS3BP FOXQ1 EBF3
GPM6A SEMA6D H2AC4 ESCO2 RND3 AKR1B15 ABLIM1 PDE2A PTN E2F1 ELF3 GZMH DCUN1D2 PPP1R14C SLC18A3 AFF2 IDS TMEM151B AKR1B10 NEK2 BAMBI LARGE1 PCDHGA6 KCNB2 ADAMTS9
FAM20C S1PR3 OIP5 SLC8A1 IQSEC3 VAV1 ARID1A PLXNA4 TIMP2 NRP2
